Organism: Homo sapiens
Source: Enrichr library Drug Perturbations from GEO
Set type: genes differentially expressed after treatment with a drug or compound
Resource: http://www.ncbi.nlm.nih.gov/geo/

Up-regulated or higher (354):
ADSL PLP2 TLE2 ZYX PLOD1 SNURF COL18A1 ATP5F1B VIM MED15 PPIA HLA-J COL4A2 HSP90AB1 SH3GL1 MRPL34 SERPINE1 LOC101928858 RHOG IGFBP4 OS9 SYNGR2 DUS1L MT-CO1 GNG5
CAPNS1 CAVIN1 MT-ND4 SPATA20 GPI SHMT2 TUBA1C TALDO1 MYL6B MT1X NOP53 LAMTOR1 RHOA PTDSS1 VAMP8 NDUFV1 ARL6IP4 ABL1 TUBB2B ARHGDIA ACVRL1 GAPDH ACTN4 EIF3I MYH9
MPST CD99 TRIM28 PXN H3P6 GRN RRAS TIMP1 TUFM IGFBP7 GOT2 CTSA ALDH2 STK24 CRIP2 ACADVL APLP2 BAG6 SSBP4 CHMP2A RPL36 FADS3 FAM171A1 MMP1 HIGD2A
VPS51 NARF PFKP AKR1B1 HSPG2 PIM3 NPIPB5 MYL9 ADRM1 ENO1 HDGF TUBB LOC284865 FTL SLIRP ECSCR MARCHF4 ACTG1 BGN YIF1A CDIPT VWF PKN1 PKD1P1 CCT7
FHL2 SH2B3 ATP6V0D1 CS PLOD3 SDHA MARK4 AKT1 ILK RBM4 SH3BGRL3 AP2M1 PSMD2 AHCY SNORA71B HLA-C CLSTN1 SHC1 VPS28 RPL3 ERP29 GLB1 TTYH3 FLOT1 HLA-B
ITGA5 UBA1 MDK CCN1 CCT3 MT-CO3 G6PD QARS TMEM258 FCGRT HYI DEXI SHANK3 RPS17 HLA-G TIE1 BASP1 EIF3G JTB NONO MGAT4B DYNLL1 RAB5C TMEM214 C19orf53
ICAM2 S100A6 TUBB3 PLD3 DOLPP1 P4HB PSAP PRPF8 HLA-A COL4A1 MIF ALDOA IFITM2 PKM TNXA PHB2 SELENON POTEKP MZT2A PRXL2A C12orf57 NELFE BANF1 SGSH UQCRC1
TUBB4B RPL36A JAG2 FAM50A RPL29 CDC42EP5 CARM1 ARPC1B PEA15 LTBP3 CLEC14A DRAP1 GIPC1 FLNA HMGA1 GNAS GANAB EIF3CL PPP1R18 PDIA6 DDB1 HOMER3 PSMD3 MMP2 BACC1
CSRP1 MFAP2 FIS1 ABHD17A MVP EGFL7 MARCKSL1 TSPO HLA-F RHOC SLC7A5 UXT RPS18 DDX39B MT1H CYP2C19 EMP3 PPDPF GNB2 LOC399491 ACTN1 ATP5F1D TM4SF4 TGFB1I1 GSTP1
FXYD5 CRELD2 PABPC4 UBC EML3 CLU SLC29A1 SPHK1 FLII FAM43A CSTB CTDNEP1 LMNA TRAPPC1 ETHE1 SLC25A39 TAGLN VKORC1 YBX1 NME1-NME2 PRAG1 HK1 TPT1 TGFB1 LOC100289079
PRDX5 FAU MCAM PFN1 AP2S1 MRPS24 RNF138 HPCAL1 RAC2 VIPR2 NFKBIA GRHPR MT1HL1 CCN2 HSPB1 PLXND1 PRKCSH PPP2R1A MSN RNASEK TFPI2 PPP1R13L POLR2L NPDC1 AARS1
EIF4EBP1 PCBP1 MRPL37 KRT18 IFT54 HTRA1 EIF4H MYO1E NDRG4 SRM CFL1 LTBP2 APLN P3H1 PSMB5 LOC100505584 JUP MEA1 UBE2S ENG RTL8C SGTA TRIOBP NIBAN2 VAT1
SLC25A6 MT1F FLNB MRPL10 SERPINH1 APEX1 EEF2 CD151 HLA-E LRRC10B RPS26 RABAC1 IL32 HGS CYC1 TKT IFITM3 ACTB MAGED1 RGL2 DCAF6 SPCS1 GABARAP RPL30 SDF4
NME4 GSTO1 LOC100288911 CST3 PCDHGA12 CDK4 NPIPA1 RPL8 MT2A TMBIM1 PSMD8 GDI1 SNRPB TRIR PUF60 AFAP1 TRIM47 TUBA1B PIP5K1C ESAM EIF6 CD81 MT-ND2 S100A11 ATP6AP1
ID3 TRIP10 CLDN5 WWC3

Down-regulated or lower (246):
ACOX2, ADM, AKAP12, ANXA1, ANXA2, ANXA2P2, ANXA7, APP, AQP9, ARF6, ARGLU1, ASPG, ATG3, ATP1B1, ATP5IF1, ATP5MK, B2M, BLOC1S2, BRD3OS, C11orf16, C17orf58, C6orf62, CALM2, CARD16, CBX3,
CCL2, CCT5, CDH13, CDY1, CHIC2, CHMP5, CHP1, CLDN19, CMSS1, CNN3, COCH, COPB1, COX7A2, COXFA4, CRACR2B, CRIM1, CTNNB1, CYTOR, DAP3, DDX21, DEK, DHFR2, DSTNP2, DUSP26, EBNA1BP2,
EEF1B2, EFNA1, EGR1, EIF2S2, EIF3E, EIF3H, EMC6, EMCN, EME1, EOGT, ESM1, EXOSC8, FLJ25694, FRMD7, FTH1, GABARAPL2, GADD45A, GAS5, GJA1, GNG10, GNG11, GOLGA6L5P, GOLGA8H, H1-8, H4C3,
HAPLN3, HGFAC, HMGN1, HNRNPH1, HNRNPL, HOXB2, HOXB4, IAH1, ICAM1, INKA1, INTS13, IRF2BPL, ISCU, ITGAV, KIAA0485, KIF5B, KLF10, KRT10, LAPTM4A, LINC00880, LOC100289333, LOC100505497, LOC100505937, LOC100506171, LOC100507328,
LOC100510649, LOC100996255, LOC340085, LOC440983, LOC90834, MAFF, MAP1B, MFSD11, MORF4L1, MRPL17, MRPL21, MSH3, MT-ND3, MT-ND6, MTREX, MYCT1, MYH16, MYL12A, MYL6, NACA, NACA4P, NARS1, NBPF15, NDUFA8, NDUFB5,
NDUFC2, NFIB, NME7, NOP58, NPM1, NPTN, NT5C3B, NUCKS1, NUMBL, PAN3, PARK7, PCDHGA8, PCMTD1, PDGFA, PLS3, PPP1CB, PPP1CC, PPP3CA, PRDX1, PSMA4, PSMA6, PSMA7, PSMB1, PSMB4, PSMC6,
PSMD10, PTCHD1, RAB13, RAB1A, RALA, RANBP6, RASSF3, RBM6, RELL1, RIN2, RND3, RNF11, RNH1, RPL12, RPL14, RPL15, RPL17, RPL22, RPL22L1, RPL23, RPL24, RPL27, RPL28, RPL34, RPL36AL,
RPL38, RPL39, RPL4, RPL41, RPL5, RPL6, RPL7, RPL9, RPS11, RPS13, RPS14P3, RPS15A, RPS2, RPS21, RPS25, RPS27L, RPS29, RPS3, RPS3A, RPS4X, RPS4Y1, RPSA, RSL24D1, RSPH10B2, SAT1,
SBDS, SCHIP1, SEC11A, SEC22B, SEC61G, SELENOF, SF3B5, SKP1, SLC30A2, SMURF2, SNHG32, SRGAP2C, SRGN, SRP14, SSBP3-AS1, STMN1, SUMO2, SUMO4, TBCA, TCF7, TCIM, TFPI, TIMM9, TM4SF1, TMA7,
TMSB15A, TNPO1, TOMM20, TOMM7, TRIM65, TUBA1A, UBA2, UFSP1, UNC50, UQCRB, VMP1, WSB2, WTAP, XPOT, YWHAE, YWHAG, YWHAQ, ZNF320, ZNF469, ZNF490, ZNF598

Gene list: estradiol 5757 human GSE16683 sample 3394
Study: GSE16683
